BRD-K77908580_entinostat_HEPG2_24_h_1.11_um
Homo sapiens, Harmonizome dataset LINCS L1000 CMAP Signatures of Differentially Expressed Genes for Small Molecules

Set type: small molecule perturbation
Association: gene-small molecule associations by differential expression of gene following small molecule perturbation
Measurement: gene expression by L1000 assay

Increased expression (103):
1060P11.3, ABCG2, ACBD3, ACTG2, ALDOC, ANXA2P2, ASMTL, BAMBI, BASP1, CALU, CAV1, CAV2, CD24, CD44, CD81, CDC42, CDKN1A, CEACAM1, COL1A1, COL1A2, COL3A1, COL6A3, CORO1A, COTL1, CREM,
CTBP2, CTSB, CXCL1, CXCL5, CYB561, CYP1B1, DUSP6, FABP4, FABP5, FBLN1, FOXO4, G0S2, GALNT12, GOLM1, HLA-E, HMG20B, HOXA10, HS2ST1, HSPA6, ICAM1, ID2, IER3, IFI6, IFITM1, IGL,
IRS1, JARID2, LGALS1, LGMN, LITAF, LRP10, LRRFIP1, LUM, MAPT, MLLT11, MMP7, MSN, MTSS1, MXI1, NLRP2, NR2F1, NR4A2, OLFM1, OLFM4, OLFML3, OPHN1, PALLD, PDLIM1, POSTN, PSPH,
PTN, RAB31, RARRES1, RCAN1, RPL37A, RPL38, RPS11, RPS5, RPS6KA1, S100A6, SCD5, SCPEP1, SERPINB5, SERPINB9, SFN, SLC2A3, SOX9, STOM, STXBP1, SULF1, TIMP1, TNC, TPD52, TRAPPC6A, TUBB2B,
TXNRD1, WDTC1, ZMAT3

Decreased expression (41):
ADI1, AKT1, ALDH5A1, ANPEP, BNIP3, CCNA2, CDC25A, CFB, CLU, DCK, DHRS2, DLC1, DLK1, ECPAS, EIF5, ELP1, FCER1A, FGFR3, GTPBP8, KRT13, LHX2, LOC100505650, MAD2L1, MSLN, MUC16,
PLAGL1, POLE2, PPIC, PPIF, PTX3, PXMP2, SELENOP, SERPINA1, SPRR1A, SPRR3, TACC3, TP53, TYRP1, UBE2C, VCAN, ZNF185
